Set: BRD-A09539288_HOMATROPINE BROMIDE_MCF7_24.0_h_10.0_um
Species: Homo sapiens
Database: Harmonizome dataset LINCS L1000 CMAP Signatures of Differentially Expressed Genes for Small Molecules
Set type: small molecule perturbation
Association: gene-small molecule associations by differential expression of gene following small molecule perturbation
Measurement: gene expression by L1000 assay

Increased expression (18):
- GATA6 (GATA binding protein 6)
- NMU (neuromedin U)
- MMP7 (matrix metallopeptidase 7)
- MEF2C (myocyte enhancer factor 2C)
- EREG (epiregulin)
- FRY (FRY microtubule binding protein)
- ANXA10 (annexin A10)
- DUOX2 (dual oxidase 2)
- HYOU1 (hypoxia up-regulated 1)
- PLEKHM1 (pleckstrin homology and RUN domain containing M1)
- WT1 (WT1 transcription factor)
- NPTX2 (neuronal pentraxin 2)
- 1060P11.3
- STS (steroid sulfatase)
- HHEX (hematopoietically expressed homeobox)
- PLXNB2 (plexin B2)
- CASP1 (caspase 1)
- LPAR6 (lysophosphatidic acid receptor 6)

Decreased expression (8):
- CDK6 (cyclin dependent kinase 6)
- CHMP4A (charged multivesicular body protein 4A)
- FABP5 (fatty acid binding protein 5)
- MRPS16 (mitochondrial ribosomal protein S16)
- SCD (stearoyl-CoA desaturase)
- SFN (stratifin)
- TENT5A (terminal nucleotidyltransferase 5A)
- TFF3 (trefoil factor 3)
